A549 ZM 447439 100NM 24H
Homo sapiens, Enrichr library Sciplex Drug Perturbation Signatures 2025

Set type: genes differentially expressed after treatment with a drug or compound
Resource: https://jaspar.elixir.no/

Up-regulated or higher (500):
AAR2, ABCC2, ABL2, ABTB3, ACADVL, ACSL4, ACTN4, ADAM10, ADD3, ADIPOR2, ADNP, AFF4, AGFG1, AGO4, AHCTF1, AK3, AKAP10, AKR1B1, AKR1B10, AKR1C1, AKR1C2, AKR1C3, ALCAM, ALDH1A1, ALDH3A1,
AMOTL1, ANAPC16, ANKRD11, ANKS1B, ANXA1, AOPEP, AP1G1, APLP2, APPL2, AREG, ARHGAP18, ARHGAP24, ARHGDIA, ARID4B, ARMC9, ASPM, ATAD2, ATAD2B, ATAD5, ATP2B1, ATRN, AUP1, AVEN, AVPI1, BASP1,
BAZ1B, BCCIP, BLM, BLVRB, BMP2K, BRIP1, BRMS1L, BSG, C1QBP, CA12, CACNA2D1, CALD1, CALR, CANX, CAPZA1, CCDC47, CCDC92, CCDC93, CCSER2, CCT4, CD151, CD81, CD99L2, CDC42SE2, CDC73,
CDK6, CELF1, CELSR1, CENPP, CEP128, CEP152, CEP192, CEP83, CFAP44, CHORDC1, CHSY3, CLASP2, CLIC1, CLPTM1, CLSPN, CLU, CMTM4, CNNM2, CNOT4, CNTN1, COLGALT1, COPA, COX7C, COX8A, COXFA4,
CPNE4, CRTAP, CST3, CTNNA3, CTNNAL1, CTSD, CUEDC1, DAD1, DAND5, DBNL, DCTN4, DDB1, DDB2, DDRGK1, DDX1, DGUOK, DHX34, DIPK1A, DNAAF5, DNAAF9, DNAJC2, DNAJC22, DNAJC5, DNM2, DOCK1,
DST, E2F3, EHD2, EHMT1, EIF1, EIF3H, EIF3L, EIPR1, ELF3, ELMO1, EMC10, ENAH, ENO1, ENTPD4, EPHX1, ERBIN, ERC1, ERP29, ESF1, EXOG, FADS2, FAM117B, FAM133B, FAM135A, FAM168B,
FANCC, FANCL, FBXO17, FLNA, FLNB, FNDC3B, FOXK1, FOXK2, FTL, FTSJ3, FUT8, FXYD5, G3BP1, G3BP2, GAB2, GALNT1, GAN, GAPDH, GARRE1, GCC2, GDE1, GLIS3, GNAS, GOT2, GPAT3,
GPBP1L1, GPR39, GPRC5A, GPX2, GRB2, GRID1, GRSF1, GTPBP8, H3-3B, HACD2, HCFC1, HDAC4, HDHD3, HEXIM2, HM13, HMGCL, HMGCS1, HMOX1, HNRNPAB, HNRNPK, HNRNPM, HNRNPUL1, HP1BP3, HPS5, HSD17B4,
HSP90AA1, HSPA9, HSPH1, IFT74, IFT81, IGSF1, IKBIP, INVS, IPMK, IPO11, IPO8, IPO9, JOSD2, JUP, KATNBL1, KCNK1, KDELR1, KDM5A, KIAA0319L, KIAA1549, KIAA1958, KIF5B, KIFC3, KPNA4, KPNA6,
KPNB1, KRT7, KRT8, KTN1, LARP1, LBR, LHFPL2, LMAN2, LMBR1, LPCAT3, LPIN1, LRP10, LRP6, LRPAP1, LRRC23, LRRFIP1, LTBP1, MACF1, MAP2K1, MAP3K5, MAP3K8, MAP7, MARCHF6, MCM4, MED13,
MEGF9, METTL15, METTL8, MGST1, MGST3, MICAL2, MICU1, MIER1, MIMS1, MIS18BP1, MMS22L, MON2, MORC4, MORF4L2, MPP3, MRC2, MRE11, MRPL12, MRPL41, MRPS27, MRPS34, MSN, MUSK, MYL6, MYO18A,
MYO1B, MYO1E, MYO5A, MYO9B, MYOF, N4BP2, NCAPG2, NCKAP1, NCOA3, NF1, NFATC3, NHSL1, NPAS2, NPEPPS, NR2C2, NR5A2, NRDC, NRF1, NRG1, NT5C3A, NUCB1, NUDC, NUDT19, NUP107, NUP62,
NUP88, OAS1, OIP5, OS9, P3H4, P4HA2, PALLD, PARVB, PATJ, PBX1, PCMTD1, PCYOX1, PDCD11, PDE4D, PDIA6, PDS5B, PGRMC2, PHF14, PHLDB3, PICALM, PIGU, PIK3C2A, PKM, PLA2G4A, PLOD3,
PLPP1, PNKP, POC1B, POLE, POLR2L, PPIB, PPIP5K2, PPME1, PPP4R3B, PRDX1, PRG2, PRKCA, PRKD2, PRKDC, PRMT3, PROC, PROCR, PRPF8, PRRC2B, PRRC2C, PSMA1, PSMD2, PTMS, PTTG1IP, PUM1,
RAB10, RAB11FIP1, RAB3GAP1, RAB6A, RABGAP1, RAD23B, RALY, RAPH1, RARRES1, RB1, RBM47, RBM4B, RDH11, RDX, REL, RFWD3, RFX7, RHBDD3, RHOA, RHOF, RHOT1, RNF213, RNF24, RNPEP, ROCK2,
RPL10A, RPL35, RPL39, RPL7A, RPS15, RPS19, RPS24, RPS28, RSF1, RSL1D1, RSPO3, RSRC1, RSRC2, RTN3, RTN4RL2, S100A10, S100A4, S100A6, SACS, SAP130, SARS2, SBF2, SCAMP2, SCD, SCFD2,
SENP6, SEPTIN7, SEPTIN9, SERPINA2, SETDB1, SGO2, SH3BP5, SH3D19, SHQ1, SLC15A4, SLC25A5, SLC38A12, SLC38A9, SLC45A4, SLC7A11, SLC7A5, SLC9A2, SMAD3, SNRPB, SNRPD2, SNW1, SNX9, SOS1, SOX9, SP100,
SPACA6, SPINT2, SPNS1, SPPL2B, SRC, SREBF1, SRPK2, STAM2, STOM, STRN4, STT3A, SUMF2, TAF3, TANGO6, TCOF1, TCTN3, TEAD1, TFDP2, TGFBR1, TGFBR2, TGFBRAP1, TLN1, TM9SF3, TMEM135, TMEM43,
TMEM9, TMEM97, TNFAIP1, TNKS2, TNS3, TOM1L1, TOMM70, TRIM28, TRIM4, TSC2, TSPAN15, TYSND1, UBE2D2, UBE2E1, UBE2K, UBE2Z, UBL4A, UBR3, UBR5, UBTD2, UGDH, UGGT2, UPF2, UQCRQ, USP37,
USP4, USP40, USP6NL, USP9X, VEGFB, VKORC1, VPS13B, WASHC4, WDR4, WDR59, WDR73, WSB1, XPO1, XRCC5, YBX1, ZBTB38, ZC3H14, ZCCHC17, ZDHHC14, ZMYM4, ZNF124, ZNF217, ZNF394, ZNF407, ZSCAN5A

Down-regulated or lower (499):
ABCC3 ABLIM1 ABTB2 ACAP2 ACIN1 ADAMTS10 ADGRG6 AGAP1 AGO2 AHCYL2 AHI1 AKAP12 AKAP13 AKIRIN1 ALDH3A2 ALG8 ANK3 ANTXR1 ANXA11 ANXA4 AP3B1 APP ARHGAP1 ARHGAP26 ARHGAP5
ARHGEF28 ARIH1 ARL15 ASH1L ATP5F1B ATP9A ATXN1 ATXN10 ATXN3 B4GALT5 BAIAP2L1 BAZ2B BCAS3 BCL2L1 BDP1 BICC1 BIRC6 BMPR1B BMPR2 BORCS5 BRD3 BTAF1 BZW2 CACNA1D CALM2
CAMK2D CAPNS1 CASK CATSPERB CCAR1 CCDC57 CCDC91 CDC42BPB CENPF CEP126 CEP350 CFDP1 CHD3 CHD7 CHID1 CLDN2 CLIP1 CLSTN1 CLTC CLYBL CMIP CNTNAP3B COBL COL4A5 COL5A2
COMMD10 COP1 COPB1 CORO1C CPEB3 CPEB4 CREB1 CREBBP CRIM1 CSGALNACT1 CSNK2A2 CSTPP1 CTDSPL CTNNA1 CYSTM1 DAPK1 DCAF7 DDX10 DENND4A DENND5A DENND5B DGKD DHDDS DLGAP4 DNAJC1
DNM1 DOCK5 DPY19L1 ECPAS EFNA5 EGFR EHBP1 EIF4B EIF4G2 EML4 EMP2 EPB41L1 EPC2 ERC2 EXOC6 EXOC6B EXT1 FAF1 FAF2 FAM107B FAM168A FAM222B FBXL2 FBXO34 FCGBP
FCHSD2 FGD4 FGD6 FN1 FNDC3A FOCAD FOXP1 FRMD5 FRS2 FYCO1 GABPB1 GABRB3 GALNT15 GBE1 GCLC GFPT1 GINM1 GLE1 GLG1 GMDS GNAQ GNB1 GNPDA1 GOLGA2 GOLPH3L
GOSR1 GPATCH8 GPCPD1 GRAMD1A GRB10 GSR HECTD1 HERC4 HGSNAT HIP1 HNRNPD HNRNPR HNRNPU HOOK3 HS2ST1 IGF2BP3 IGFBP3 IGSF11 IMMP2L INPP4B IREB2 IRS2 ITFG2 ITGA3 ITGB4
ITGB5 JMJD1C KANSL1 KARS1 KCMF1 KDM5B KIDINS220 KIF13A KLHL5 KMT2A KMT5B KYAT1 KYNU LAMA5 LARGE1 LARP4 LARS1 LGALS3BP LGR4 LIMCH1 LIPH LMNA LPGAT1 LPP LRBA
LRMDA LRP5 LRRFIP2 LTBP4 LTN1 LUC7L MAGED1 MAGI2 MAGI3 MAML3 MAN2C1 MAP1B MAP2K5 MAP3K20 MAP3K9 MAP4K5 MATR3 MAVS MBTD1 MEF2A MLEC MLPH MMS19 MORF4L1 MPG
MTA3 MTCH2 MTHFD1 MTUS1 MUC5AC MUC5B MYH10 MYO1D MYO5C MYO9A N4BP2L2 NAA15 NACC2 NAP1L1 NBEA NCAPD2 NCOR1 NDFIP1 NECTIN2 NEDD4 NEMF NEO1 NFAT5 NFIA NHS
NIN NIPBL NLN NNMT NOL10 NRP1 NSD3 NSMCE2 NTRK3 NUFIP2 NUP210 NUP98 OAZ1 PABPC1 PALS1 PAPPA PAPSS2 PAQR5 PARD3 PARP4 PCDH9 PCDHB16 PCED1B PCM1 PCSK5
PDE10A PDE3A PDE8A PDIA3 PDIA5 PDLIM5 PDS5A PGRMC1 PHTF2 PHYKPL PIKFYVE PIR PITPNC1 PLCB4 PLCH1 PLD5 PLEKHA5 PLEKHA7 PLOD2 PMS1 POLR1A POLR2A POTEF POU2F1 PPARG
PPM1H PPP1CB PPP1R21 PPP1R9A PPP2R2A PPP2R5C PPP3CA PRICKLE2 PRKAG2 PRKCE PRKCSH PRR12 PRTG PSD3 PSMB7 PTER PTGR1 PTK2 PTPN12 PTPRJ PTPRM PUM2 PWWP2A R3HDM1 R3HDM2
RACK1 RAD21 RALGAPA1 RAP1GAP2 RASA2 RBFOX3 RBM25 RBM26 RBM39 RBM4 RC3H2 RERE REV1 REV3L RHOBTB1 RHPN2 RIN2 RNASE3 RNF111 RNF145 RNF19A ROBO1 RPL13A RPL15 RPL18
RPL18A RPL19 RPL23 RPL28 RPL4 RPN2 RPS21 RPS3 RPS5 RPS6 RPS7 RREB1 S100PBP SCAF8 SCARA5 SDC1 SEC13 SECISBP2 SERGEF SESTD1 SH2D4A SHANK2 SHTN1 SIN3A SKA2
SLC12A2 SLC16A4 SLC22A23 SLC25A2 SLC2A13 SLC35F3 SLC38A1 SLC39A11 SLC41A2 SLIT3 SLTM SMAD2 SMC5 SMNDC1 SMURF1 SNX25 SPATS2L SPECC1 SPPL2A SPTBN1 SRBD1 SREK1 SRGAP1 SSH2 ST3GAL5
STRBP STRN3 STX1A STXBP5 SUZ12 SVIL TACC2 TAF15 TANC2 TAOK1 TAOK3 TASOR2 TBC1D5 TBCA TBX18 TCF25 TCF7L2 TENT2 TFPI TFPI2 TGM2 THEM4 THOC2 THRB THSD4
THSD7A TIMELESS TJP1 TLN2 TMC5 TMCC1 TMEM245 TMEM41B TMPO TMPRSS4 TNFAIP8 TNFRSF10D TNKS TNRC6A TNS4 TOM1L2 TOP2B TP53 TPM2 TRA2A TRAP1 TRAPPC9 TRIM33 TRPC1 TRPC4AP
TTC17 TTC39B TTC7A TTL TUBGCP5 TXN2 TXNRD1 UBAP2 UBE2H UBE3C UBE4B UBR4 UNK UQCC1 URI1 USP3 USP32 USP34 USP47 VAPA VKORC1L1 VMP1 VPS13C VPS53 VPS54
WDHD1 WDR33 WDR43 WRN WTAP WWC1 WWOX WWP2 XIAP XPR1 YME1L1 YWHAZ ZBTB20 ZFAND3 ZFC3H1 ZFP36L2 ZNF254 ZNF331 ZNF609 ZNRF3 ZRANB3 ZSWIM5 ZSWIM6 ZZZ3
